Gene list: BRD-K37687095_AZD-8330_MCF7_24_h_10_um
Species: Homo sapiens
Database: Harmonizome dataset LINCS L1000 CMAP Signatures of Differentially Expressed Genes for Small Molecules
Set type: small molecule perturbation
Association: gene-small molecule associations by differential expression of gene following small molecule perturbation
Measurement: gene expression by L1000 assay

Increased expression (43):
- LUC7L3 (LUC7 like 3 pre-mRNA splicing factor)
- HOXC6 (homeobox C6)
- GABRP (gamma-aminobutyric acid type A receptor subunit pi)
- THAP11 (THAP domain containing 11)
- SLC7A7 (solute carrier family 7 member 7)
- 1060P11.3
- BTG1 (BTG anti-proliferation factor 1)
- MMP7 (matrix metallopeptidase 7)
- KRT15 (keratin 15)
- VTCN1 (V-set domain containing T cell activation inhibitor 1)
- FGFR2 (fibroblast growth factor receptor 2)
- ESR1 (estrogen receptor 1)
- WFDC2 (WAP four-disulfide core domain 2)
- LDOC1 (LDOC1 regulator of NFKB signaling)
- WWOX (WW domain containing oxidoreductase)
- SERPINA1 (serpin family A member 1)
- PDZK1IP1 (PDZK1 interacting protein 1)
- COL9A2 (collagen type IX alpha 2 chain)
- TNFSF10 (TNF superfamily member 10)
- GPER1 (G protein-coupled estrogen receptor 1)
- SHTN1 (shootin 1)
- FOLR1 (folate receptor alpha)
- MME (membrane metalloendopeptidase)
- KYNU (kynureninase)
- PBX1 (PBX homeobox 1)
- SCPEP1 (serine carboxypeptidase 1)
- SOCS2 (suppressor of cytokine signaling 2)
- AOPEP (aminopeptidase O (putative))
- ABCC5 (ATP binding cassette subfamily C member 5)
- ALDH1A1 (aldehyde dehydrogenase 1 family member A1)
- BAG3 (BAG cochaperone 3)
- LGALS2 (galectin 2)
- PBXIP1 (PBX homeobox interacting protein 1)
- SGK1 (serum/glucocorticoid regulated kinase 1)
- POU2AF1 (POU class 2 homeobox associating factor 1)
- RBPMS (RNA binding protein, mRNA processing factor)
- GOLGA8A (golgin A8 family member A)
- PDZK1 (PDZ domain containing 1)
- UCP2 (uncoupling protein 2)
- PRAME (PRAME nuclear receptor transcriptional regulator)
- SPP1 (secreted phosphoprotein 1)
- PCP4 (Purkinje cell protein 4)
- RFX5 (regulatory factor X5)

Decreased expression (49):
- ADORA2B (adenosine A2b receptor)
- ALDH1A3 (aldehyde dehydrogenase 1 family member A3)
- ANXA10 (annexin A10)
- AQP3 (aquaporin 3 (Gill blood group))
- ARG1 (arginase 1)
- ASPN (asporin)
- CCND1 (cyclin D1)
- CCNE2 (cyclin E2)
- COL3A1 (collagen type III alpha 1 chain)
- CXCL2 (C-X-C motif chemokine ligand 2)
- CYB5A (cytochrome b5 type A)
- DUSP5 (dual specificity phosphatase 5)
- EGFR (epidermal growth factor receptor)
- EGR3 (early growth response 3)
- EIF5A (eukaryotic translation initiation factor 5A)
- EMP1 (epithelial membrane protein 1)
- F3 (coagulation factor III, tissue factor)
- FABP5 (fatty acid binding protein 5)
- FOSL1 (FOS like 1, AP-1 transcription factor subunit)
- FSTL1 (follistatin like 1)
- GPRC5A (G protein-coupled receptor class C group 5 member A)
- HAL (histidine ammonia-lyase)
- HBEGF (heparin binding EGF like growth factor)
- HOPX (HOP homeobox)
- ITGB5 (integrin subunit beta 5)
- LOXL1 (lysyl oxidase like 1)
- LPAR1 (lysophosphatidic acid receptor 1)
- MICAL2 (microtubule associated monooxygenase, calponin and LIM domain containing 2)
- MT1E (metallothionein 1E)
- MT1M (metallothionein 1M)
- NIBAN1 (niban apoptosis regulator 1)
- PLPBP (pyridoxal phosphate binding protein)
- PPARG (peroxisome proliferator activated receptor gamma)
- PRSS23 (serine protease 23)
- PRSS3 (serine protease 3)
- RANBP1 (RAN binding protein 1)
- SCCPDH (saccharopine dehydrogenase (putative))
- SLC16A1 (solute carrier family 16 member 1)
- SLC2A10 (solute carrier family 2 member 10)
- SMAD3 (SMAD family member 3)
- SOX9 (SRY-box transcription factor 9)
- SPARCL1 (SPARC like 1)
- SPRED2 (sprouty related EVH1 domain containing 2)
- SPRY2 (sprouty RTK signaling antagonist 2)
- TIAM1 (TIAM Rac1 associated GEF 1)
- TNFAIP6 (TNF alpha induced protein 6)
- TSPAN13 (tetraspanin 13)
- TSPAN8 (tetraspanin 8)
- TUBB4B (tubulin beta 4B class IVb)
